Organism: Homo sapiens
Source: ChEA3 benchmark signatures
Content: genes that go down after a single transcription factor is knocked out, knocked down or overexpressed (GEO study)

Genes (326):
A2ML1, ACADSB, ADCY1, ADCY2, ADGRV1, ADM, AK4, AK5, AKAP1, AKAP7, ANGPT1, ANO5, ANOS1, AP1S2, ARHGAP29, ARHGAP31, ARHGEF35, ARHGEF5, ARRB1, ARSL, B3GALT5, B4GALT6, BHLHE41, BRINP1, CABS1,
CACNB2, CALN1, CAPN1, CAPN6, CAVIN3, CCDC141, CCDC169, CCDC172, CCKBR, CCR8, CD24, CDC14B, CDC42EP3, CDCP1, CDH13, CDH2, CDH6, CGB5, CHAC1, CHTF8, CLEC4D, CLEC6A, CMKLR2, CNIH3, CNKSR2,
CNMD, CNTNAP5, COL12A1, CORO2A, COX7B, CP, CPM, CPT1A, CRIPTO, CRIPTO3, CRYBG1, CST1, CT47A7, CYB5A, CYP2E1, DDAH1, DPP4, DPPA2, DPPA3, DPPA4, DPYSL3, DSC3, DSCAM, DUSP6, DYNAP,
EDIL3, ENTREP1, EPB41L2, EPHA1, ERRFI1, ERVH-4, ERVK-4, ETS1, ETV1, ETV4, FAM163A, FAM169A, FAR2, FEZ1, FGD4, FGF12, FGF13, FGF16, FGF19, FGF4, FHDC1, FLI1, FLT1, FOS, GABRA5,
GAL, GARIN1B, GBX2, GDF3, GDPD2, GFRA1, GJA5, GLB1L3, GLDC, GMPR, GNG2, GNG4, GPR141, GPR160, GPX2, GRIA1, GRIK2, GRPR, GUCY2C, HELLS, HES3, HESX1, HEY2, HHLA1, HLA-DPB2,
HMOX1, HSD11B2, HTR1D, ICAM3, ICMT-DT, IFITM2, IGLJ3, IL17RD, IL1A, IL34, INHBE, IQGAP2, IQSEC2, ITGA2, ITGA9, ITPR2, JADE1, KCND2, KCNG3, KCNN2, KDR, KIF1A, KITLG, KLF4, KLKB1,
L1TD1, LBP, LCK, LGR4, LHFPL4, LHX2, LINC00189, LINC01152, LMO3, LPAR3, LPAR6, LRAT, LRRK1, LRRN1, MAML2, MAS1, MCTP1, MFSD6, MID1, MKRN1, MKRN9P, MLEC, MPPED2, MRS2, MT1A,
MTUS1, MYC, MYH2, NANOG, NANOGP1, NAV3, NECTIN3, NFE2L3, NIBAN1, NLGN4X, NLGN4Y, NLRP12, NPY5R, NR4A2, NR5A2, NRCAM, NRP1, NTS, OCIAD2, OPRK1, OR2A1, OR2A4, OR52A1, OSBPL10, PAK1,
PCDH11X, PCK2, PCNX2, PDE5A, PDK1, PDZD4, PHC1, PHC3, PIEZO2, PIM2, PIPOX, PLAAT3, PLP1, PLPPR5, PLSCR1, PMEPA1, PNMA2, POLR3G, POPDC3, POSTN, PPM1B, PPM1H, PPP1R16B, PPP1R17, PPP1R3B,
PRDM14, PREX2, PRNP, PRODH, PROKR2, PRUNE2, PTN, QPCT, RARRES2, RASGRF2, RASL11B, RBM47, RFLNB, RGS4, RHCE, RND3, RNF128, RPRM, RYR2, S100A16, SATB2, SCG3, SEL1L3, SEMA3D, SEMA4A,
SEMG1, SEPTIN14P20, SERPINE1, SFRP2, SHC3, SHISA3, SKIL, SLC16A10, SLC16A14, SLC18B1, SLC22A23, SLC22A3, SLC4A11, SLC7A11, SLCO1C1, SLCO5A1, SMAD7, SNORD64, SOCS2, SOX2, SOX21, SPART, SPATA31C2, SPOCK1, SPP1,
SPRY1, SPRY2, SSTR1, ST6GAL2, ST8SIA6, STC2, STOX2, SUGCT, SYN3, SYT1, TAFA4, TBC1D23, TBC1D3F, TERF1, TES, TFPI2, THBS2, THY1, TIMP4, TLDC2, TLR4, TM4SF18, TMEM63A, TMT1A, TNC,
TNFRSF11A, TOX, TRIB2, TRIML2, TSPAN13, TTC39B, TTC39C, TTN, TUBB2A, TUBB2B, TUBE1, UGT8, UPP1, USP18, USP44, VGF, VSNL1, VTRNA1-1, WDR49, WFDC2, ZNF398, ZNF483, ZNF578, ZNF90, ZSCAN10,
ZYG11A

Experiment: SOX2 KO HUMAN GSE59234 CREEDSID GENE 2957 DOWN
